# GSE158834 7 V 3 PALMITIC ACID HUMAN (part 2 of 2)

Organism: Homo sapiens
Source: Enrichr library RummaGEO DrugPerturbations 2025
Set type: genes differentially expressed after treatment with a drug or compound
Resource: https://rummageo.com/

Up-regulated or higher, continued:
TTC1, TTC27, TTC39C, TTC4, TTC5, TTK, TTL, TUBB, TUBB4A, TUBGCP3, TUBGCP4, TUT1, TXNIP, TXNL4A, TXNRD2, TYK2, TYMS, TYW2, TYW3, U2SURP, UBA3, UBAP2, UBE2D1, UBE2D4, UBE2E3,
UBE2F, UBE2I, UBE2Z, UBL3, UBQLN4, UBXN11, UCKL1, UEVLD, UHRF1, ULBP3, ULK3, UMPS, UNC119, UNC13B, UNC5C, UNK, UQCC3, UQCR10, UQCRB, USB1, USP12, USP13, USP21, USP27X, USP32,
USP40, USP48, USP54, USP7, UTP3, UTP6, UXT, VAMP4, VAMP7, VANGL1, VANGL2, VARS1, VASP, VCAN, VDAC1, VDAC2, VDR, VPS16, VPS25, VPS37B, VPS50, VPS51, VPS54, VPS72, VRK2,
VTI1B, VWA1, VWA5A, VWA8, WDR11, WDR19, WDR35, WDR36, WDR45, WDR59, WDR7, WDR70, WDR75, WDR77, WIZ, WNK2, WNT11, WRNIP1, WSCD1, XK, XRN1, XTBD1, XYLB, YIF1B, YOD1,
YTHDC2, YWHAB, YWHAQ, YY2, ZBED5, ZBTB9, ZC3H15, ZCCHC24, ZCCHC4, ZDHHC16, ZDHHC23, ZDHHC3, ZDHHC6, ZER1, ZFP41, ZFYVE16, ZFYVE28, ZHX1, ZIK1, ZKSCAN4, ZMAT2, ZMYM1, ZMYM3, ZMYM6, ZMYND11,
ZNF106, ZNF155, ZNF181, ZNF205, ZNF212, ZNF224, ZNF225, ZNF226, ZNF229, ZNF233, ZNF234, ZNF235, ZNF239, ZNF24, ZNF260, ZNF276, ZNF283, ZNF30, ZNF32, ZNF354A, ZNF358, ZNF37A, ZNF404, ZNF429, ZNF433,
ZNF440, ZNF485, ZNF518A, ZNF540, ZNF563, ZNF569, ZNF589, ZNF599, ZNF605, ZNF664, ZNF671, ZNF700, ZNF703, ZNF704, ZNF730, ZNF774, ZNF780A, ZNF780B, ZNF83, ZNF879, ZNF883, ZNF91, ZW10, ZWINT

Down-regulated or lower (1573):
RPS27, METTL25B, UBAP1L, TSTD2, ADGRD1, SIX1, STARD4, CHGB, TENM3, TYSND1, FBXL15, NUP88, TVP23C-CDRT4, FKBP2, ESRRA, NPIPB3, AHCTF1, PSAT1, DVL1, CLIC4, C1QBP, RPS6KA5, ZFX, PDP2, CNN3,
ZNF286A, TSNAX, KIF3A, ZNF556, MBD6, SLC25A37, CSAD, CGGBP1, CARS2, ZFAND1, POLE, UCK1, RBBP7, P4HA1, ASS1, ANO6, RPL27A, KDM5C, CAMKK1, SECISBP2, NSRP1, MRPL13, RPL23, LRRC41, HMBOX1,
CEP170, FBXO21, SYP, PNMA1, CS, RASEF, S100PBP, CTSB, UPF3B, UBE2Z, YARS1, CEP85L, POMK, BEST1, IQCB1, PTGES3, POLA1, TMEM18, CHTOP, CCNB1IP1, MIS12, PITHD1, RBM18, FOXB1, AMN1,
DRC8, ATF4, VPS13A, ATG4D, ATN1, ZNF598, PSEN1, CBFA2T2, KCNJ8, CHST11, TMEM120A, LYPD1, CKS1B, GARS1, USP34, MMP24, SF3A2, PFKP, BRD2, POLD1, DDIT3, MON1B, EIF2A, LPCAT3, RHOQ,
OVCA2, GYS1, THAP8, PARP6, SLC1A5, CABP1, CHST3, LRP11, PRR14L, EZH2, ATXN2, ATXN2L, L2HGDH, LPP, ADPRS, COPG1, RORA, ACO2, SLC7A5, SACK1G, ALDH8A1, TUSC3, NAT8, MOAP1, TRPC1,
RNF20, GABARAPL1, RNPS1, RPL39, ANGEL2, APLF, EPPK1, KLHL22, PARD3B, NELFA, DVL2, PHB2, PTPRN2, SOAT2, MINAR1, LLGL1, HERPUD1, AKAP10, CITED1, PRKACB, SEC11A, ABHD18, ALKBH5, FZD8, TAF1A,
ESS2, CPNE7, RPS2, BAG1, DAXX, DUSP12, HRK, PGF, PLEKHO1, NAA25, RPLP2, DAND5, SERGEF, CAND1, CD63, NAMPT, KCTD9, SCD, SDE2, SAV1, KMT5C, RHBDD3, SSH1, KIF27, YDJC,
NT5C3B, WASHC2A, KATNA1, SLC6A9, ZNF850, MYG1, PYROXD1, GXYLT1, FCGRT, STC1, KAT5, INO80, BCAT1, MVB12A, MIPOL1, HADH, ATP5F1B, GOLGA8T, SPTB, GPR108, TIMM29, CIAO3, SLC3A2, PLTP, PPM1A,
LGALS12, NAT9, PPME1, CDCA5, DUS3L, MDM2, AKT3, ZNF256, SUGP1, SLC25A29, FAM161B, UQCC6, CHRM4, DCTN4, PSMC3IP, JMJD6, CCDC136, RBM34, RPL12, NAA38, FAM50A, SLC35G2, CA5B, UFD1, ID3,
SHMT2, NBPF12, LRRC42, PWP1, TEF, TCAF1, DSPP, ZNF410, EIF2AK2, GLOD4, KLHL10, HOXA6, PLRG1, GGNBP2, GLE1, NSUN5, SOCS4, CCDC91, ID1, CHAC1, SLC25A38, USP5, ATXN10, TOR1A, RNF41,
TMEM243, POGZ, EEF1B2, ZDBF2, TXNDC17, ZNF805, PRPF6, PHC2, IBA57, FLVCR1, RNF167, RNF169, BCOR, VTA1, PPP4R3A, PAICS, ZNF395, LETM2, KLF6, MDK, DSC3, COL27A1, TMUB2, KIF13B, KLK6,
C1S, DUSP16, RND3, ASNS, ZNF141, NBPF15, CDC25B, NUDT2, RSL24D1, CRAMP1, CDH15, SRXN1, SULF1, DCUN1D4, SLC16A13, KICS2, ERICH2, LSM8, TOMM20, CCPG1, LRIG3, CRAT, MAGOHB, SCAPER, PIPOX,
ZNF432, PCK2, DRAP1, COL2A1, LVRN, MMUT, CCDC174, SLC9B2, CEP131, COQ6, RPL17-C18orf32, GRM8, UBXN1, SLC1A4, TNFSF4, XPNPEP3, MIMS1, WDR13, ARL3, DIP2A, NBPF20, RECQL, P3H3, RPS14, UPP1,
EIF4B, KCNK1, CARS1, ATP6AP1, PPP1R15A, ARFGAP3, TRIB3, ATF7, CCNT1, STX17, MICU3, MYH9, BTAF1, MAPK12, TTC9C, HIRA, LYSMD1, TULP4, ZNG1E, PRKAB1, GTF2H3, KLF10, FYRD1, RPL37A, ANKRD10,
ARRDC4, CEBPG, FAM219A, PELO, RAB34, ANKZF1, TARS1, NCOA4, CPNE1, E2F7, UFC1, CEP57, SPAG7, WHR1, WDR76, DCXR, THAP3, THOC5, MPG, ZNF274, C12orf57, CCDC9, SVBP, IFI16, ZNF583,
FOXO3, CNPY4, MAFG, ADNP2, GTF2H1, GOLT1A, SLC6A8, UPF3A, UNC5D, C8orf58, MLH3, CENPT, EIF2S3, RPL9, AZIN1, MTHFD1L, RPL31, PACS2, RNF103-CHMP3, PMAIP1, LAMP1, MAZ, XPO7, EIF2B2, PSMB5,
RPL5, CHD3, ARL5B, PCGF6, ZNF724, ADM, IL6ST, PRRG2, RPS15A, TLE1, IRX3, EIF4A1, ENTR1, SLC25A6, FDFT1, ANKRD16, EIF2AK1, EIF3K, CD24, SACK1A, MFSD11, ARRB2, ZBTB37, REXO4, CLCN6,
DDIT4, AK3, ZNF777, SNAP25, RPL37, IRF2BP2, BNIP3L, NMNAT1, PCBP2, ARHGAP35, TMEM97, ARL6IP6, PRKAG1, PLA2G6, KLC4, RPL36, SCARF2, SMAD7, FASN, COX10, POLR1D, GOLPH3, DERL1, UNC13A, RPL6,
ARG2, TCF20, DTL, INF2, CSNK1E, SPECC1L, AURKAIP1, TPCN1, WDR1, TMEM147, HEY2, SCYL3, INHBE, C11orf96, SLC6A1, YPEL2, SNRNP25, PDE10A, SINHCAF, MYL6B, PHGDH, ENO2, ZNF431, ARMCX2, RPS19,
SCO1, MED10, CAPN10, AKAP17A, SDC4, PRADC1, VEGFA, MYBBP1A, NOMO2, AHCYL1, LOX, ZNF296, SENP1, TMEM106C, TBC1D22A, NOG, EIF1, CXorf38, CERS6, HHAT, METTL16, SP2, TCP1, TIPARP, ZNF8,
RNF217, C1D, ADPRM, FAM24B, ZFAND5, FAM241B, VSIG2, DCTN2, SOS2, TSPO, RPL32, NPRL3, YIPF2, THAP1, CAPRIN2, LIN7B, SPRYD3, KIAA0753, DYM, BMP8B, RNF19A, SOX9, DCAF4, YIPF3, SCIN,
HSD11B1L, TGIF2, NXN, MRRF, RPS9, MRM3, SGCD, PRC1, FLNA, CCT2, APEX1, GALR2, PEX11A, PABPC1, FOXM1, DNAJB9, ZNF557, ZNF282, LOC102724023, ZBTB41, NEB, RPL35, BAMBI, TNFRSF8, FBXW5,
RPLP1, RBCK1, MDH2, RILPL1, SENP3, NAGLU, PPP3CC, SNRNP48, CTDNEP1, SACK1H, NEFL, FZD1, ALMS1, TSPAN12, TNNC1, TMEM116, PLOD2, GID8, BEND6, GPS2, MAP2K4, MED8, RFC4, PALB2, STMN3,
XBP1, OTUD7B, ARL4C, NUMBL, SYT14, IDI1, PTP4A1, KDM4A, SMCR8, KPTN, SLC35F1, CCNG2, OSER1, PFKFB3, TMEM132B, APOBEC3F, CADPS2, NHLRC1, COX6A1, HSF2, COPA, DCLK1, ATF3, CHPF, CHODL,
ZNF584, ADAMTS13, FAM216A, SLC16A5, OGG1, AVPI1, MASTL, GMEB2, SRSF4, ADIPOR2, GAS2L1, PLCXD1, KPNA4, SNAPC5, STON2, GATA2, TRMT10A, HSF1, PPP2R3C, STK35, CDT1, SOX6, SWT1, CCND2, LRP1B,
ZNF436, ASCC1, CENPV, TMEM79, ING1, RPL19, FLCN, NOP53, FUT1, NUP155, METTL17, WNT3, DDX11, MUSK, RPS10, HDAC6, HMGA1, LMBR1, MSANTD3-TMEFF1, MTO1, ZNF335, FAM89A, PITPNA, USF2, IMMP2L,
SLC9A3, ARHGEF2, SMC5, SULT1A1, ZKSCAN2, TRMT2A, TXN2, C4orf46, EIF5, ZFAND3, ZKSCAN5, RPL8, PLAA, GPANK1, PRKG1, LETMD1, TSPAN7, PLXNA3, USP25, RIN3, BLTP3B, BCKDHA, MAPK7, GUCD1, TADA3,
SLC13A4, TESK1, CALCB, EPC1, UBALD1, ZNF121, PEX5L, TBC1D5, OTULINL, NR4A1, TTLL11, CATSPERE, RPL10A, ZNF444, RPLP0, SSR2, CANX, FAM156A, CNTN4, SH2B3, KRR1, EBF2, C6orf136, AP3B2, RACK1,
NEIL2, KANSL2, SNX6, JOSD2, ZNF333, SLC35D1, RASSF1, FERRY3, CLCC1, MUCL3, RBBP4, SNW1, RFWD3, ASDURF, TMEM225B, ARIH1, SMG9, MYSM1, LPL, NIT1, DDR2, ZNF423, IL17RA, CLASRP, MAP2K1,
ZDHHC11, POLR3D, SANBR, FAM120C, RNASE7, GPRC5A, ESCO1, HASPIN, ACLY, TBKBP1, FOXN3, HINT1, TMEM222, PFN1, SARS1, TMEM198, EEF1A1, MAP1B, RAD23A, RBAK-RBAKDN, GALP, MISP, FN1, BHLHE40, ALDH18A1,
ALDOC, ARFGEF3, BMP2, GTPBP6, MPHOSPH9, SCUBE1, TIPE1, SPICE1, HAUS4, RAB2B, GNA13, SUMF2, MYO5C, E2F1, PGLS, RFC5, LENG1, RPL23A, BRSK1, RAD54L, AIRIM, DDX59, DDX24, XKR6, ATP6V1E1,
BNIP3, TPT1, SLCO3A1, GPN2, SNX22, RFXANK, SREBF1, UBE2M, RPAIN, CNN2, ZNF143, ST3GAL3, MRPS21, KCNH2, GGT1, CAMLG, NOB1, PHF23, FOXA1, HS3ST3B1, PSMC1, TMEM187, TMED4, DESI2, TRAPPC6B,
MEPCE, EEF2, STAC3, PNPLA8, ARHGAP9, KLF9, USF3, RPL27, SLC16A1, PLS3, ACVR1B, PPP1R12B, SUPT16H, DTX3, HERPUD2, NEDD1, FAM20B, LOC112694756, CHGA, FDPS, NELL2, TRIM11, TSPEAR, NKX3-1, EIF2S2,
HSD17B6, WASF2, SLC38A1, LDHD, ALAS1, ZSWIM7, GKAP1, SHLD2, JDP2, ODR4, MEX3C, FAM221A, CEBPB, PHC3, JOSD1, ENPEP, SREBF2, RANGRF, SELENOO, USP11, SEL1L, ABCB6, ASH2L, SFTPA2, ATP6V0A2,
KMT5A, TNFRSF10B, STIM1, MAPK1, QARS1, PHF5A, ZNF622, DCAKD, VPS37A, TCF25, ZBED3, CCAR2, MRGBP, TENT5C, CERS1, MSMO1, SIPA1L1, MAGI1, FLRT2, UBE3B, LGR5, CAPN1, SHISA2, PPFIA2, NNT,
TLK2, SLC41A3, ADM2, OXR1, EXOC3, CHMP7, TIAM1, ENPP2, PLXDC1, ITFG2, ZFYVE19, TFPT, IDE, BAZ1A, SBNO1, SARM1, LOC102724560, DDX50, C15orf61, GNPNAT1, GRID1, UBA52, RAB6A, TBC1D3L, SBDS,
TUFM, SNAP29, HOXD9, NFYB, ZC3H8, CRKL, TNFRSF10A, ABCC2, PLIN1, EOLA2, DIAPH2, ZNF747, LIN52, AKNA, SLC25A17, EIF3L, PEAK1, GPR107, CIB3, NFIL3, ERP29, EIF1AD, DLST, BTG1, CXCR4,
UBB, GBE1, TOM1, DDTL, GDAP2, EME2, XRCC3, ZBED4, SMG1, RPS8, SLC19A2, TPM4, AGO3, RSRC2, ZXDC, SRR, RPS12, B4GALNT4, PYGL, UBR4, LRPPRC, CNRIP1, RALGAPA2, STK11IP, CDC42BPB,
PAXIP1, KLHL3, GBA1, DELE1, UTP4, FZD5, RPL14, NELFE, KLHL24, RPS5, GRK4, PPP2R2A, CHMP4C, YWHAE, DPY19L3, HOXB9, AATF, PAFAH1B3, DLC1, FBXO27, C6orf89, RPS29, UPF2, PARP3, EMD,
MRPS18B, NRL, SEC63, NSD2, TRIM4, TMEM268, PELP1, DZIP1, NOCT, MAP6, RPS3, BTN2A1, INSC, EIF3F, DXO, PPP2R3A, GSE1, MYO9A, TMEM101, KLF15, COG5, GDNF, MLLT11, IARS1, HIVEP1,
SPNS1, SLC15A4, TENT4A, ALOX15B, OSBP, PDXP, SC5D, PHF8, MLST8, STAU1, KDM6B, KAT7, SDC2, SULT4A1, CUL3, CCSAP, TNFRSF6B, ZNF3, NCOA7, IGF2R, ZMYM5, GRPEL2, SPOCK2, PLP2, RCCD1,
ZNF138, ELOVL5, RITA1, CD99, DCAF11, UIMC1, NFKBIA, PPP1R11, NEFM, TTC21B, RAB24, ZNF624, SOX11, AKIRIN2, FGFR2, POLR1B, TTC38, PSMA6, KCTD13, ACOX1, MED11, FZD9, CRELD2, PMEPA1, GSTP1,
RFLNB, ETS2, NBPF10, KDM5B, CDC26, ZNF25, BKGD, ELL3, MPST, IGBP1, MTMR9, RFNG, SLC7A11, TMEM179, SNRPA1, CLEC17A, GRAP, LONP1, MED9, ACVR2B, IMPDH2, NRDE2, SRRM1, TRIP6, PGBD5,
FAM76B, LARP6, DMWD, SERAC1, KMT2C, SAT2, TIGD5, TNKS, RYR2, HMGCS1, ATP2A2, ZNF853, GOLGA8H, YIPF7, AFF4, DDX39B, ZSWIM8, ZNF736, WHAMM, ZNF507, HERC5, SPRY1, MSX1, RNASEK, KDM6A,
METTL6, TCP11L2, IPO5, SMIM11, SYT12, ERH, CCN2, GFPT1, UNG, HECTD1, VPS53, PCP4L1, ATG4A, TRMU, EEF1D, MACO1, TINF2, SERTAD4, CYB5D1, HS3ST3A1, RPL34, PRELID3A, SDHA, GLUL, NFE2L1,
SLC39A9, MAPK8IP2, GATC, MED13L, LRRC61, MLF2, GRAMD1A, BICDL1, MIEF2, ARTN, U2AF1L4, MAP3K2, CPLANE1, CDC42EP1, TMSB4X, TTLL1, UTP11, RIMOC1, PSPH, ZNF76, ITGB1, GADD45A, MNX1, TMBIM6, STX10,
TMED10, BECN1, NR4A2, RANBP1, CRYBA4, MRPL37, MCRIP2, SCML1, COQ8B, RPL26, ALG12, NT5C3A, CDK4, FPGS, UBXN8, PRDX5, KCTD15, ELP5, RFC2, HACD3, S100A9, CIRBP, RPS3A, ARHGEF17, ZNF503,
LMF2, NCAPH2, ZBTB25, HAUS2, ADPRHL1, NBPF3, TFRC, ACTG1, MVD, KBTBD2, TTC7B, XPOT, HILPDA, SLC38A2, MAF, GAPDH, LRRC8D, COASY, SYDE2, MIURF, HSPG2, ANKRD12, RGMB, NDEL1, HOOK2,
SLC25A42, ALKBH1, EIF3D, CPSF7, ZNF84, NAXE, CAMKK2, SDR39U1, PRKRIP1, MTHFD2, SH3YL1, HES4, NOA1, PSMD5, YPEL5, SLC25A3, JAG1, DIAPH1, FLII, DBT, MYO1E, CLTRN, HNRNPUL1, ABCC10, RGS16,
POLE3, SCMH1, TMEM143, NBPF11, FZD7, SOCS2, COPS3, HECA, PLD3, CYP27B1, EME1, NR1D2, RPL3, TC2N, AKAP8, TTC17, SMG6, TBC1D15, ARB2A, LONRF3, NFKBIL1, DNHD1, STC2, SEH1L, EIF4EBP1,
ZNF189, RPS4X, GMPR2, BHLHE22, GPT2, SLC43A1, TSR1, EIF5AL1, COX15, GMCL1, UROD, PDPK1, ANKRD11, GOLGA8B, JMJD1C, MPDU1, EDEM1, SLC20A1, XYLT1, ZRANB3, DGUOK, MANF, PDCL3, TOP3A, BAIAP2L1,
PPIL3, SRD5A1, GATAD1, ACAD11, SDCBP2, PYCR2, RPS11, TNPO2, SLC4A8, HTRA2, MYOM2, FAM185A, ZFP91, MPRIP, MYH10, DDRGK1, TBL2, GEMIN4, HLA-C, PMS2, RLF, NHSL1, IFRD1, ZHX2, ID2,
LRWD1, LRFN4, PPP1R3B, TOB2, TSC22D3, CD55, MCPH1, RNASE9, ZNF692, CNOT7, MLXIPL, NR2C2, GPR19, NUP37, GLIPR1L2, NPDC1, F8, TNXB, TMEM183A, CFAP73, GARIN5A, POLGARF, KCTD8, PRDX2, AGPAT5,
ALDH1A2, FXR2, ZNF875, CDK16, JAG2, DISP2, SLC7A1, TRIM35, POPDC1, ZBTB21, NSDHL, FBXO38, RPS21, LIN37, NCOA6, EIF4A3, GPBP1L1, PLD6, TRIM24, DERL2, KCTD16, ARHGEF37, NCOA3, RBBP8, RNF19B,
INTS10, ZNF292, ALDH6A1, NEK9, DOCK2, PIGH, FLAD1, TXNDC16, ID4, CBX5, ZNF678, SLC25A11, TMTC1, DCLRE1C, CLCN2, KRABD4, TBP, ACER3, MGST1, PEBP1, PATZ1, RPL11, AHCYL2, TXLNG, GNPAT,
ZBTB2, MRPS7, PTPN9, FCGBP, LTAP1, ISL2, NPEPPS, RECQL4, XRCC6, PHC1, PODNL1, POTEF, BCL11B, SLC12A4, GPN3, SLC2A1, FCF1, POT1, RPL18, STAMBP, SEPHS1, POLR2H, UBE3A, IPMK, SHC2,
FERMT2, THAP5, PCM1, UBE2QL1, B4GALT1, ANKRD37, SLC25A1, NUDT18, SHMT1, EBF4, RALGAPA1, HOXC4, BRD10, EIF2S3B, BLTP3A, AFF2, HDAC10, KHDRBS3, ZNF268, LONRF1, HOMER2, PIM3, PPY, TSPYL2, HOXC11,
MED22, ZNF740, FAAP24, KCTD11, WDR45B, NACA, MRPL36, EAF1, CEP112, NGDN, GNAZ, THAP9, CECR2, MANEAL, DEPDC5, C5orf22, DZIP3, RBM23, BUD31, SARNP, CTSL, PALS1, R3HDM2, SIPA1L2, CLK3,
APPL2, NPNT, AJUBA, SGTB, RPS16, TP53I13, RTL6, ACD, SAMD1, NOL9, CEP250, CAB39L, PVR, SIN3A, MARK3, ZNF543, PSD3, GATA3, NABP2, SUGP2, TRIT1, RGS7, SLC41A1, SART3, GAREM2,
ANKMY2, ZBTB1, BOLA2-SMG1P6, ZFAND2A, PUM1, MAP3K9, ZNF117, BTBD2, ATP6V1B2, CCDC59, SETBP1, ATP5MJ, RPL41, ALDH2, SIRT1, SH3GLB2, CARD16, POLDIP3, ZNF460, MOB1A, EPRS1, RPS18, USP36, EIF2B1, LCOR,
RHOT2, REEP4, BTF3L4, NKAPD1, ZNG1B, PSMD9, BCL11A, ZYG11B, AP1G2, KDM7A, GOLGA6L10, PRDM4, MFGE8, SMAD9, TNFRSF10D, SLC39A14, ITGAE, TTC19, MSX2, RAB39B, NT5C, OVGP1, VIM, GHITM, ERN1,
RUNDC3A, RPL28, ZC3H14, ZNF821, CZIB, SNCA, APAF1, SESN2, ETFDH, COMT, RNF220, KPNB1, RPS17, PCDHA4, XPC, DNAJC27, MDM4, RPS6, FBXO25, TOX4, TRHDE, MBTD1, KDM3A, ADGRV1, MRPS15,
TAS2R10, NARS1, CDC45, TFIP11, STAG2, UBE2G1, TMEM106B, LENG9, PTCHD1, NDUFAF6, USP43, MFHAS1, ADAM15, MMAB, MYO1D, FAU, SAP30, CYB561D2, RPL13A, NUP107, ALG13, C17orf100, LAMTOR3

Study: GSE158834
